# LJP009 A549 24H-PD-0325901-0.12

Organism: Homo sapiens
Source: Enrichr library LINCS L1000 Chem Pert
Set type: genes differentially expressed after treatment with a drug or compound
Resource: https://clue.io/

Up-regulated or higher (42):
- SPON2 (spondin 2)
- TNIP1 (TNFAIP3 interacting protein 1)
- GDPD5 (glycerophosphodiester phosphodiesterase domain containing 5)
- CCNG2 (cyclin G2)
- FILIP1L (filamin A interacting protein 1 like)
- AKR1C2 (aldo-keto reductase family 1 member C2)
- HLA-B (major histocompatibility complex, class I, B)
- CES1 (carboxylesterase 1)
- IFI27 (interferon alpha inducible protein 27)
- LDOC1 (LDOC1 regulator of NFKB signaling)
- FADS3 (fatty acid desaturase 3)
- HLA-F (major histocompatibility complex, class I, F)
- ZBTB16 (zinc finger and BTB domain containing 16)
- MAF (MAF bZIP transcription factor)
- RASSF2 (Ras association domain family member 2)
- SERPINE1 (serpin family E member 1)
- AKR1C1 (aldo-keto reductase family 1 member C1)
- DNAJB2 (DnaJ heat shock protein family (Hsp40) member B2)
- OSR2 (odd-skipped related transciption factor 2)
- PSMB8 (proteasome 20S subunit beta 8)
- AHNAK2 (AHNAK nucleoprotein 2)
- VAMP8 (vesicle associated membrane protein 8)
- COL4A1 (collagen type IV alpha 1 chain)
- SYNGR3 (synaptogyrin 3)
- ZFP36 (ZFP36 zinc finger CCCH-type)
- GSN (gelsolin)
- ANXA4 (annexin A4)
- TAP1 (transporter 1, ATP binding cassette subfamily B member)
- HMOX1 (heme oxygenase 1)
- GADD45B (growth arrest and DNA damage inducible beta)
- SAT1 (spermidine/spermine N1-acetyltransferase 1)
- PDZK1 (PDZ domain containing 1)
- LAMA3 (laminin subunit alpha 3)
- DUSP1 (dual specificity phosphatase 1)
- MFAP5 (microfibril associated protein 5)
- GPX3 (glutathione peroxidase 3)
- CCN5 (cellular communication network factor 5)
- CFB (complement factor B)
- ATF3 (activating transcription factor 3)
- GREB1 (growth regulating estrogen receptor binding 1)
- MAN2B1 (mannosidase alpha class 2B member 1)
- NDRG1 (N-myc downstream regulated 1)

Down-regulated or lower (31):
ENC1, NELL2, KLK11, FOSL1, STEAP1, CLC, PHLDA1, FRZB, KCTD12, DKK1, RPIA, CCL2, TENT5C, BUD23, IL1R2, IER3, SLC35F2, DUSP4, RAP1GAP, PTPN12, CXCL8, RGS2, DBF4, DUSP6, KLK10,
SPRY2, SPINK5, CXCL1, ETV5, PSAT1, CEACAM1
